Organism: Homo sapiens
Source: Harmonizome dataset GEO Signatures of Differentially Expressed Genes for Viral Infections
Set type: virus perturbation
Association: gene-virus associations by differential expression of gene following viral infection
Measurement: gene expression by microarray

Increased expression (300):
KLK2, ERG, CCKAR, RASL10A, SLAMF9, RHAG, HTR6, ZNF169, C11orf96, CD8B, PTPRA, EGR4, OTOP2, KCNG1, CIMIP5, RPL17, SEMA6B, SIGLEC7, WSCD2, THRSP, FOS, NECTIN3-AS1, IL6, SACK1A, FAM131C,
XG, JUN, CA8, CROCC, ARHGEF17, PAIP2, KCNMB2, ABCB5, MMP2, AFF3, FLJ39080, PP12613, TNF, CARD14, TNS2, NFKBIA, ATF3, ZNF554, GAS7, ADGRE1, MORN1, HSPH1, KCND3, CBX2, PDX1,
FPR3, PHLDB1, EGR1, GIMAP5, RND1, SLIT1, TMEM200C, ZNF236, SVEP1, PLD4, PTX3, ASMTL-AS1, BCL11A, RASGRF1, LOC284788, TMEM161B-DT, SOX5, GRIK4, HOXC11, PAX5, CACNA1B, MTMR7, B3GNT5, ASB4, ACSS1,
WDR93, IRX4, TLN2, BHLHE40, PTGS2, GSTM1, KCNQ1OT1, TP53AIP1, QTMAN, C20orf144, TM4SF4, HOPX, IKZF3, DNASE1, SOX13, TTC9B, GSKIP, SDK2, GPR173, LYRM2, SRRM3, KCNA6, OLFM3, HDAC9, PER1,
FLI1, KIRREL2, KCNIP4, FHL5, NECTIN1, CYP3A4, TRAF3IP3, HSP90AA1, CALD1, EDN3, TMEM232, KRCC1, MEX3A, OR51E2, ADAMTS19, ZNF880, POM121L12, IRAK2, KCNK17, RGS1, LHCGR, SAMD3, SIX5, SIM1, LOC113230,
ANTXR1, ZNF140, GJA5, ACTN2, CHD7, LOC100130285, LOC441601, MGC34796, FLJ11292, PLIN5, CD163L1, SLC4A11, SYDE1, S100A10, KDM4B, GAS6, ADD2, PPP1R3F, PREX2, PCDHB17P, PDE7B, CFAP65, STX19, UBXN4, GABRB2,
SQSTM1, LRIF1, RBBP6, ADAM19, GPR135, CACNA2D2, THTPA, DSCR9, PCBP1-AS1, SIRPG, MIR3667HG, NR6A1, NKX2-5, CLEC7A, MC1R, RPUSD3, LMX1B, LOC100287576, LTBP4, TGM4, TMEM60, INTS3, CDC42BPG, ABCD1, FOXN4,
LCN2, HLA-DOA, ANKRD33, TBX19, LOC440792, PTGER3, KIF7, DEPTOR, LEMD1-AS1, SPAM1, CD53, ARX, TCF20, RUNX1, KCNK3, SP6, ZNF33B, IDH1, LOC284630, PTPRC, RRAD, SSTR3, ROBO4, TNFAIP3, FAM182A,
ANKRD20A5P, JPH2, TCEANC, LOC200609, NLRC4, RAB7A, AHI1, PRAMEF10, LOXHD1, MT-ATP6, FSHR, SIM2, ARHGAP31, CSMD1, H2AC25, SIX2, ENOPH1, ITGAM, DIMT1, BOD1L2, ESR1, FCRL2, TBC1D22B, SPATA31A7, CXCR3,
LMOD1, MT1E, ATP8B5P, OR1D2, SPATA46, FILIP1L, COL13A1, KCNC3, GALNT13, SCN3B, GBF1, CEBPA-DT, ZFHX2, SCML4, ADRA1D, NRXN1, PHF7, KLK13, ZNF598, TREML2, MIR770, F3, PIWIL2, LOC100128416, GTF2A1L,
NOD1, GREB1L, PCSK6, REG1CP, TAMALIN, DLEC1, GDF11, SLC34A1, UBE2E1, CFAP276, TTTY7, PANX2, DNTTIP2, RPL13AP17, NLGN2, AVIL, MIR9-1HG, TEX11, S100A9, LOC283475, KCNJ5, ZRSR2, GAP43, LOC388820, SLC66A1,
FAM20A, IGLV6-57, EFCAB13, RGS17, HTR1A, NOS1, LOC401320, LOC143188, GPR75, CECR3, PRRT1, LOC400622, SFTPC, TBX6, NETO1, STK36, SNORA68, LINC00474, DCAF8, SERP2, WFIKKN2, BOC, LOC100506675, PAX7, ARVCF

Decreased expression (300):
ZNF101 CALML4 AMFR NOP58 HTATIP2 PSMC2 AASDHPPT NUMB G3BP1 BCKDHB LTAP1 PSAT1 SH2B3 IQGAP1 SRP19 RFX5 ZFAND5 TUBA1C RUFY3 API5 LINC00424 CLCN3 POLD1 DUSP28 TGOLN2
PLXNB2 BRCA1 UGGT1 TCOF1 GOSR2 KIAA1143 ZEB1-AS1 EIF3A C11orf58 PCNX1 LSG1 PDCD6IP NFATC3 ABHD10 PRKCH MICAL2 DVL3 POLR1B CEP170 C4orf46 UNC5A NAPB TM7SF3 DENND6A MARVELD3
ANKRD6 BIRC2 MTRF1 ZC3H3 HERPUD2 CA2 HELLS STOX1 CABLES2 ACE2 ABHD3 GIGYF2 RAD54L ALPK1 TMEM185A GOLM1 CCDC28A MPRIP DAZAP1 EIF2S2 ELF4 NCOA2 ATP8B3 IFT172 BUB1B
EP400 SIL1 DAG1 BPNT2 MYO9A TTC31 SCAF11 CCDC152 WIPI2 TMPO ACSL5 SLC67A2 CDC25B PAFAH1B1 CSN3 PDCD11 PLCL2 GTF3C4 DCAF12 CHRAC1 SGPL1 PCGF5 CYP2B6 MFSD6 GPHRA
MAGI1 ERLIN2 AKAP10 APOOL GALC UBASH3B TMTC4 ORC3 ALCAM RBMS2 UBE4A USP13 VRK1 URI1 MKRN1 NOAZFP EMB PIGM CREBRF EPB41L2 SLC71A2 OSBP LOC283357 HIRIP3 CRYZL1
STAG2 MASTL PPP1R3B MYO5C NUDT9 EARS2 TUBGCP3 FXR1 CSE1L PTBP2 TRIM31 TPM1 RAPGEF1 PDGFD CCDC25 ZNF451 STAMBP SUPT6H KMT5B ACTB NCAPG2 HSPA9 SRD5A3 LYSMD2 LRRC58
PFKFB2 SLC2A12 NIPA2 EIF3J TSPAN12 RANBP2 ANP32E CCDC68 CDC16 ERGIC2 ZNF45 TYRO3 MBNL1 GIT2 CYP2C18 ZFR PKP4 SLC45A4 MARCHF6 TP53INP2 ZC3H10 VMA22 SUGP1 ANKRD40 WASHC2A
DBF4 IPO9 CTTNBP2NL AFF1 LEMD3 PLAA AKR1B10 PHAX MAP1B RRM2 CENPF PLEKHA3 SLC1A1 DDX42 MAPRE2 ALPG NCAPH BRWD1 MIS18A KLC1 RPLP0 DCAF6 CTNNB1 LAMP1 WDR26
KLHL12 RAB27A RAVER1 KHDRBS1 MED29 KIF2C PANK2 TAF5 SPIRE1 GRIN2A SLC25A12 NCBP3 NUP210 EIF2A USP16 C5orf22 FRAT2 PJA2 DDX46 CSTF2 ESYT2 SOBP TUBB USP48 KRT18
EIF1 PRIM1 MYO5B KLF3 FEN1 MYO10 HIF1AN KLHL8 ZDHHC5 YAP1 PCM1 LRP10 TAF12 RALGPS2 GAB1 SYTL4 DHX16 PCBP2 ATP6V1A RBM33 COCH TCF7L2 FNIP1 PTPN3 PLEKHA6
PHOSPHO2 STC2 ATAD2 UBE4B XPR1 NUDCD1 LARS1 TSEN15 CHKB TTC3 RAD51C ERAP2 ZNF665 RPS16P5 SMC2 DDX20 NT5E ILF3 RPS28 RERG FAM20B ENO4 MPPE1 SERBP1 TPRKB
GOT1 RDH14 YLPM1 SEC23IP GAPT HKDC1 WNK1 RNF169 NETO2 ASRGL1 USP15 PRKCA SLC26A2 DCUN1D1 SCAF4 GPD1L CTTN GNL3L ZHX3 XPA LBR ATG13 RAD23B SGK3 CYFIP1

Gene set: SARS-CoV_24Hour_20090954_GSE17400
Study: GSE17400
Link: http://www.ncbi.nlm.nih.gov/geo/query/acc.cgi?acc=GSE17400
